Organism: Homo sapiens
Source: Enrichr library LINCS L1000 Chem Pert
Set type: genes differentially expressed after treatment with a drug or compound
Resource: https://clue.io/

Up-regulated or higher (19):
NRG1 PTMA TAPBPL ITSN1 ZNF10 CTSE CEP76 PRY SPICE1 PPP2R5D EFCAB11 CACNA1G SIGLEC8 DEFB1 IGFALS DYNC1LI2 AOX1 HERC6 ADSL

Down-regulated or lower (56):
TANC2 ARAP3 ANO10 KHDC4 CXCL1 BMP3 CIAO3 TALDO1 CAPN1 COASY CD55 FGFR2 ASTN1 GPX7 ELK1 TGFBR2 TOR1A UBE3C H2AC4 COX5B CD7 DCAKD GUCY1A2 PTPRC BCL6
NRF1 ATP6V1D BAHD1 EED FOLH1 CTRL GABRG2 ANXA11 ADGRE5 CSN1S1 STX1A H2AC6 ADD3 ARL1 CNOT4 NR1H2 REX1BD DDX19A CHD8 ADGRE3 APP HAL SATB1 KIF14 ADRB2
EIF4EBP1 IL1B EAF2 CNOT6 HIVEP2 PHGDH

Gene list: CPC014 HT29 6H-hy-50767-10.0
